Organism: Homo sapiens
Source: Enrichr library HDSigDB Human 2021
Set type: gene signatures collected for Huntington's disease research
Resource: https://www.hdinhd.org/

Genes (40):
- ADARB1 (adenosine deaminase RNA specific B1)
- ALDH2 (aldehyde dehydrogenase 2 family member)
- AMHR2 (anti-Mullerian hormone receptor type 2)
- APOD (apolipoprotein D)
- ARMH4 (armadillo like helical domain containing 4)
- ASPNAT (aspartate N-acetyltransferase)
- ATXN2 (ataxin 2)
- CAMK2N1 (calcium/calmodulin dependent protein kinase II inhibitor 1)
- CAMKK2 (calcium/calmodulin dependent protein kinase kinase 2)
- CIT (citron rho-interacting serine/threonine kinase)
- CTXND1 (cortexin domain containing 1)
- ETNPPL (ethanolamine-phosphate phospho-lyase)
- FAM107A (family with sequence similarity 107 member A)
- GALNT9 (polypeptide N-acetylgalactosaminyltransferase 9)
- HAPLN4 (hyaluronan and proteoglycan link protein 4)
- KCNA1 (potassium voltage-gated channel subfamily A member 1)
- KCNC3 (potassium voltage-gated channel subfamily C member 3)
- KCNG4 (potassium voltage-gated channel modifier subfamily G member 4)
- KIF5B (kinesin family member 5B)
- LGI3 (leucine rich repeat LGI family member 3)
- MANSC1 (MANSC domain containing 1)
- PELI2 (pellino E3 ubiquitin protein ligase family member 2)
- PLXDC1 (plexin domain containing 1)
- PPP1R3E (protein phosphatase 1 regulatory subunit 3E)
- PRXL2C (peroxiredoxin like 2C)
- RAB37 (RAB37, member RAS oncogene family)
- RGS7BP (regulator of G protein signaling 7 binding protein)
- ROM1 (retinal outer segment membrane protein 1)
- RPAP2 (RNA polymerase II associated protein 2)
- SCN4B (sodium voltage-gated channel beta subunit 4)
- SCRT1 (scratch family transcriptional repressor 1)
- SEMA7A (semaphorin 7A (JohnMiltonHagen blood group))
- SH2B3 (SH2B adaptor protein 3)
- SPTLC1 (serine palmitoyltransferase long chain base subunit 1)
- SPTSSB (serine palmitoyltransferase small subunit B)
- STAC2 (SH3 and cysteine rich domain 2)
- SUGCT (succinyl-CoA:glutarate-CoA transferase)
- SYT2 (synaptotagmin 2)
- SYT4 (synaptotagmin 4)
- TBC1D4 (TBC1 domain family member 4)

Gene list: Genes Down-Regulated In Expression In Mesencephalon Of 24 Mon Ataxin-2 KO Spinocerebellar Ataxia 2 Mice GSE55177
Study: GSE55177
